Gene set: CPC010 VCAP 24H-vu0366968-10.0
Species: Homo sapiens
Database: Enrichr library LINCS L1000 Chem Pert
Set type: genes differentially expressed after treatment with a drug or compound
Resource: https://clue.io/

Up-regulated or higher (17):
ABAT ARL6IP4 ARMCX6 ARRB2 BBIP1 CPNE6 CPOX CYP51A1 DAXX DMWD EPOR FYN SLC14A2 ZSCAN12 ZSCAN16 ZYX ZZEF1

Down-regulated or lower (17):
- JAG2 (jagged canonical Notch ligand 2)
- FKBP14 (FKBP prolyl isomerase 14)
- ZNF329 (zinc finger protein 329)
- ING1 (inhibitor of growth family member 1)
- EPS8L1 (EPS8 signaling adaptor L1)
- PNOC (prepronociceptin)
- PGAM1 (phosphoglycerate mutase 1)
- CYLD (CYLD lysine 63 deubiquitinase)
- INF2 (inverted formin 2)
- KNG1 (kininogen 1)
- MAP4K5 (mitogen-activated protein kinase kinase kinase kinase 5)
- CTSZ (cathepsin Z)
- RELB (RELB proto-oncogene, NF-kB subunit)
- ATP5MG (ATP synthase membrane subunit g)
- MYCBP2 (MYC binding protein 2)
- KCNMA1 (potassium calcium-activated channel subfamily M alpha 1)
- DNTTIP2 (deoxynucleotidyltransferase terminal interacting protein 2)
